Gene list: CPC002 VCAP 24H-gw 843682x-10.0
Species: Homo sapiens
Database: Enrichr library LINCS L1000 Chem Pert
Set type: genes differentially expressed after treatment with a drug or compound
Resource: https://clue.io/

Up-regulated or higher (75):
- ABCC8 (ATP binding cassette subfamily C member 8)
- ADD3 (adducin 3)
- AK2 (adenylate kinase 2)
- AKAP13 (A-kinase anchoring protein 13)
- ALDOA (aldolase, fructose-bisphosphate A)
- ANKRD2 (ankyrin repeat domain 2)
- AP3S2 (adaptor related protein complex 3 subunit sigma 2)
- APAF1 (apoptotic peptidase activating factor 1)
- APEH (acylaminoacyl-peptide hydrolase)
- APOA1 (apolipoprotein A1)
- APOB (apolipoprotein B)
- ARHGAP25 (Rho GTPase activating protein 25)
- ARHGDIB (Rho GDP dissociation inhibitor beta)
- ARMC8 (armadillo repeat containing 8)
- ASB1 (ankyrin repeat and SOCS box containing 1)
- ATG12 (autophagy related 12)
- ATP2B4 (ATPase plasma membrane Ca2+ transporting 4)
- BEX4 (brain expressed X-linked 4)
- BMP3 (bone morphogenetic protein 3)
- BNC2 (basonuclin zinc finger protein 2)
- BTN3A1 (butyrophilin subfamily 3 member A1)
- CASP10 (caspase 10)
- CD47 (CD47 molecule)
- CD84 (CD84 molecule)
- CD86 (CD86 molecule)
- CDKL5 (cyclin dependent kinase like 5)
- CGGBP1 (CGG triplet repeat binding protein 1)
- CLEC1B (C-type lectin domain family 1 member B)
- COL5A1 (collagen type V alpha 1 chain)
- CYB561 (cytochrome b561)
- DAXX (death domain associated protein)
- DCUN1D4 (defective in cullin neddylation 1 domain containing 4)
- DHRS2 (dehydrogenase/reductase 2)
- EGFR (epidermal growth factor receptor)
- ELMO1 (engulfment and cell motility 1)
- EPHA3 (EPH receptor A3)
- ERAP1 (endoplasmic reticulum aminopeptidase 1)
- FGF18 (fibroblast growth factor 18)
- GNA15 (G protein subunit alpha 15)
- GPATCH3 (G-patch domain containing 3)
- GPX3 (glutathione peroxidase 3)
- HDLBP (high density lipoprotein binding protein)
- HEMK1 (HemK methyltransferase 1, mitochondrial release factors N(5)-glutamine)
- HESX1 (HESX homeobox 1)
- HHEX (hematopoietically expressed homeobox)
- HROB (homologous recombination factor with OB-fold)
- IDH2 (isocitrate dehydrogenase (NADP(+)) 2)
- ITGB5 (integrin subunit beta 5)
- KIFBP (kinesin family binding protein)
- MELK (maternal embryonic leucine zipper kinase)
- NMT1 (N-myristoyltransferase 1)
- NOX4 (NADPH oxidase 4)
- NRF1 (nuclear respiratory factor 1)
- OXCT1 (3-oxoacid CoA-transferase 1)
- PGM1 (phosphoglucomutase 1)
- PIP4K2B (phosphatidylinositol-5-phosphate 4-kinase type 2 beta)
- PSME2 (proteasome activator subunit 2)
- RASGRF1 (Ras protein specific guanine nucleotide releasing factor 1)
- RPN1 (ribophorin I)
- STAT5B (signal transducer and activator of transcription 5B)
- TFDP1 (transcription factor Dp-1)
- TNFRSF4 (TNF receptor superfamily member 4)
- UTP25 (UTP25 small subunit processome component)
- VIPAS39 (VPS33B interacting protein, apical-basolateral polarity regulator, spe-39 homolog)
- WASF3 (WASP family member 3)
- ZC2HC1C (zinc finger C2HC-type containing 1C)
- ZNF669 (zinc finger protein 669)
- ZNF783 (zinc finger protein 783)
- ZNF787 (zinc finger protein 787)
- ZNF79 (zinc finger protein 79)
- ZNHIT2 (zinc finger HIT-type containing 2)
- ZNHIT3 (zinc finger HIT-type containing 3)
- ZNHIT6 (zinc finger HIT-type containing 6)
- ZSCAN12 (zinc finger and SCAN domain containing 12)
- ZYX (zyxin)

Down-regulated or lower (33):
GABPB1, ZNF83, PPFIBP2, KCNK5, HYAL4, ZNF451, AMN, NR2E3, CALU, BNIP3, ATRX, PCLAF, KRT31, YTHDF1, NR4A3, NPR2, SMNDC1, ANK2, OGT, L1TD1, IKBKE, AKTIP, HIC2, CEP72, NUDT21,
FSD1, ADAMTS7, PPP1CA, FLT1, AKAP9, PDE4DIP, ZNF821, CPSF7
